Gene list: JAS07-003
Species: Homo sapiens
Database: Harmonizome dataset LINCS L1000 CMAP Chemical Perturbation Consensus Signatures
Set type: small molecule perturbation
Association: gene-small molecule associations by differential expression of gene following small molecule perturbation
Measurement: gene expression by L1000 assay

Increased expression (1):
- E2F2 (E2F transcription factor 2)
